Organism: Mus musculus
Source: Enrichr library Gene Perturbations from GEO
Set type: genes differentially expressed after knockdown, knockout, mutation or overexpression of the named gene
Resource: http://www.ncbi.nlm.nih.gov/geo/

Up-regulated or higher (268):
1810044D09Rik, A030005L19Rik, Abcd2, Acad8, Acer2, Ackr1, Adamts4, Adamtsl4, Adgrl4, Adm, Adra2c, Adrb2, Agpat1, Ahsp, AI594671, Alas2, Aldh1a1, Aldh1a7, Aldh3a1, Aox4, Apoc2, Aqr, Asb8, Atp1a3, Atp1b2,
Atp6v0a1, Bcl3, Bfsp1, Bmx, C1qa, C1qb, C1qc, C1ra, C1rb, Camk2a, Casq1, Ccl12, Ccl21a, Cd14, Cd24a, Cdk1, Cdk2, Cdr2, Cds2, Cdx4, Ch25h, Chp1, Cideb, Cldn11, Clec2d,
Clec5a, Clic4, Cnmd, Col4a1, Col4a2, Col4a3, Cpne2, Csf2rb2, Ctla2a, Ctla2b, Ctnnd1, Ctsg, Ctss, Cxcl1, Cyp4a10, Cytip, Ddit4, Ddo, Dhrs11, Dmp1, Gpt, Dph6, Dtd1, Dusp1, Dusp6,
Egr1, Egr2, Egr4, Elmo1, Epas1, Fa2h, Fam111a, Fam227b, Fcgr1, Fos, Fosb, Gamt, Gdpd3, Gfap, Gh, Gimap6, Glycam1, Gm2223, Gm5643, Gng2, Gpnmb, Gpr143, Gpr37l1, Gstm1, Gstm6,
Gusb, H1f2, H2-T24, H2bc18, H3c14, H3c7, Hba-a2, Hbb-b1, Hbb-b2, Higd1c, Hmbox1, Icam1, Id1, Ids, Ier2, Ier3, Ifi30, Ifitm1, Ifitm3, Igfbp7, Igh-VJ558, Igkv6-23, Il2rg, Isg20, Itga8,
Itgam, Itih3, Jag1, Jam3, Junb, Kazn, Kcna4, Kcna5, Kif5a, Klk10, Klra18, Lcat, Lcn2, Lgals3bp, Lgals9, Lilrb4a, Lin7c, Lrg1, Ly6a, Ly6c1, Ly86, Mal, Map2, Mcam, Medag,
Melk, Mobp, Mog, Mpi, Msn, Mt2, Naip2, Nat8f5, Ncstn, Ndufaf1, Nebl, Nkx6-2, Nog, Arc, Nop2, Npl, Cnp, Nr1d1, Nr4a1, Nsdhl, Osmr, Ostf1, P4ha1, Pacs2, Pate6,
Pccb, Pcdhb11, Pdk2, Pdk4, Pdlim2, Pfn1, Pgam2, Pglyrp1, Phf12, Plac8, Plagl1, Plekhj1, Pm20d1, Pmaip1, Polr3f, Ppbp, Ppp2r2b, Prc1, Prkaca, Cap1, Ptpra, Ptprc, Pygm, Rad51b, Ralgapa1,
Rasgrp1, Rassf2, Rbbp9, Retsat, Rhog, Rin2, Ripk1, Rnaseh2c, Zfp36, Rnf144b, Rnf167, Rsad2, Rtl8a, S100a1, S100a8, S100a9, S1pr1, Scd2, Scgb3a1, Sele, Sema3c, Sema5a, Serpina3n, Serpinb6b, Spp1,
SIGLEC5, Sik1, Slc16a4, Slc38a5, Slc39a8, Slc43a3, Slc4a1, Slc5a4b, Slc8a3, Socs3, Sod3, Xdh, Sparc, Spint1, Sstr4, St6galnac3, Sts, Sult1a1, Tent5c, Tgm2, Thyn1, Timp1, Tlr8, Tmem123, Tmem176a,
Tmem176b, Tmem230, Tmem98, Tnfaip3, Tppp3, Tspan2, Tubb2a-ps2, Tubb2b, Tubb4a, Ucp2, Usp22, Vamp1, Vamp2, Vmn2r26, Vps26b, Vwa1, Vwf, Zfp287

Down-regulated or lower (332):
Rab26os, Resf1, Ivd, Egfl6, Tsc22d1, Mlh1, Cbl, Gjb2, 6430548M08Rik, Gm9222, Ccnl1, Csnk1g1, Zbtb12, Tes3-ps, Map1b, Mettl25b, Cald1, Art2b, Gm10401, Wdfy3, Calml4, Clmp, Fmod, Fgb, Cers4,
Sycp3, Pbx1, Vegfc, Cacnb4, Alcam, 3110053B16Rik, Dhx36, Mmaa, Bach1, Hcn1, Dusp11, Tmco5a, Lrp6, Kdm5a, Pcbd2, Mmp11, Ptprt, Chd1l, 1200015M12Rik, Trpc5, Pltp, Usp48, Cpxm1, Cfap61, Dazl,
Fthl17-ps1, Reck, GM19586, Fhit, B3galt1, Pstk, Akap9, Ptgds, Smc1a, Nme4, Dtd2, Klrd1, Lncpint, Chd4, Myo1h, Slc20a1, Slc24a3, Eif2s3y, LOC100505062, E230006M18Rik, Mgp, Nts, Tenm1, Fut9, Sptbn1,
Efemp1, Foxp3, Stk26, Wwtr1, Zfp1, Zgpat, Mpzl2, Slc16a7, Clk1, Prkg1, Ctcf, Lrwd1, Nop58, Snx5, Mtf2, Washc4, C77370, Zfp950, Wnk1, Pde1a, Cyfip2, Msantd2, Pan2, Chst15, Plxdc2,
Osr1, Hoxd12, Atrx, Polr1has, Ankrd10, Crabp2, Ralbp1, Arid5b, Htr1f, Pcdhb21, Chuk, Diaph2, Mkks, Sox11, Pnpla6, Tnip2, Tmem191, Srrm4, Trim39, Caprin2, Bbx, Gria3, Ankrd33b, Unc13b, Angpt4,
Ago2, Nrip1, Pcdha10, Gmpr2, Cdk12, Sp4, Zmym5, Gm16489, Srek1, Ddx6, Slc22a6, Prpf40a, Spg11, Pisd-ps3, H2al1e, Cfap97, Myoc, Dffb, Dcn, Neurog2, Col13a1, LOC100505087, Malat1, C77614, Col3a1,
Rfc1, Iffo2, Luzp1, Abhd18, Rnf20, Slc38a1, Esrp2, P3h3, 2810040C05Rik, Magi2, Luc7l, Gsap, Fst, Serpina1a, Tmem35b, Slc22a8, Ivns1abp, Xrn1, Fyco1, Pla2g4b, Gpx7, BC006965, Zfhx4, Npr3, Gpr34,
Chrna5, Purb, Cdh8, Tbx18, Sobp, Slc25a28, AU016916, Cenpe, Cep350, Mrc1, Zmym1, Enpp4, Magea13, Arhgap20, Frmd6, Pcolce, Srcin1, Snx11, Xlr4c, Sidt1, Spin4, Aox3, Snx30, Thoc2, Fmo1,
LOC100504128, Lgals4, Xlr3b, Rlbp1, Sntb2, Gas2, Uggt1, Dstn, Ecrg4, Zbtb7a, Lipc, Lrrc4, Polr1a, Cenpk, Pcdha11, Pigh, Gsk3b, A330033J07Rik, Kcnc1, Slc12a2, Kmt2c, Ankhd1, Golga4, Tshz2, Wnt5a,
Smc5, Heatr6, Fn1, Smarcc1, Tmem260, Gng13, Bmp6, Exosc8, Cygb, Gabra2, Rai1, Akr1c14, Zfp638, Tra2a, Setd6, Gad2, Acaa1b, Gm20559, Kcnh1, Dixdc1, Carf, Lpar3, Scn1a, Srrt, Nr2c2,
9430015G10Rik, Ddb2, Slf1, Nktr, Arhgap5, Zfp280d, Pawr, Kcnb1, 2810043O03Rik, Fam81a, Crnkl1, Cox6b2, Gm4354, Cnih4, Prnp, Kcne2, 6720475J19Rik, Rexo4, Pank3, Bmp2, Add2, Zfyve16, Naa15, Dep1, Mfsd6,
Epyc, Slc6a13, Ovgp1, Keap1, Ccdc59, Dnai4, Tasor2, Rreb1, Tgs1, Cyp2g1, Rbp1, Col1a2, Cdc7, Ogn, Gcc2, Kdm8, Zfx, Galnt2, Nemf, Pisd, Tubd1, Zeb2, Nek1, Iqgap2, Rb1cc1,
Rasd1, D530037H12Rik, Crtc3, Pcgf6, Ttr, Pvt1, Ndufaf4, Susd4, Slc9b2, Pde4dip, Slc6a20a, Xrn2, Evi5, Acin1, Nmnat1, Bltp2, Rbm5, Zfp81, Cyct, Tdrd3, Snw1, Camk1d, Dmd, Sgf29, Gm7536,
Zfp40, Thbd, Nkapl, AA517023, Hsp90b1, Irf3, Pum1

Gene set: Prnp KO mouse GSE21718 sample 386
Study: GSE21718
